Gene list: LJP006 PC3 24H-celastrol-3.33
Species: Homo sapiens
Database: Enrichr library LINCS L1000 Chem Pert
Set type: genes differentially expressed after treatment with a drug or compound
Resource: https://clue.io/

Up-regulated or higher (172):
FOSB, RGS16, HSPA13, CEBPB, CEBPD, SLC3A2, HECA, CHAC1, SERPING1, BTG1, CD55, ID2, ADGRF5, GABPB1, CCT2, KLHL24, ADM, BRD2, ELL2, CASP7, ETS1, PROM1, ATP6V1D, NEFM, HMOX1,
TRA2B, KLF4, CSRP2, CXCR4, PELI1, PELI2, CRISPLD2, JARID2, RYBP, HSPH1, MIR22HG, DNAJA1, CCN2, GABARAPL1, DUSP2, GPX3, ARIH1, ZNF331, PMAIP1, DNAJB1, FOXO3, NUP58, KLF11, NUP98, GAL,
PTP4A1, RND3, IFI27, RCAN1, P4HA2, MAFB, RNMT, MEF2C, ZFP36, XBP1, NR4A3, CEBPG, REG1A, EFNB2, KLHL21, CNOT2, FRS2, CEMIP2, TBX2, HSPA5, SIK1, CBLB, SPON2, DDIT4, IL1R2,
COL5A1, SAT1, GDF15, TUFT1, SERPINE1, CCN1, FOSL2, FOXO1, STX3, HSPA4L, PFKFB3, RRAGD, ATF3, EDN1, HBEGF, DNAJB2, NR4A1, CYLD, RHOB, COL9A3, ZFAND5, PPP1R15A, KDM5B, KLF2, NEU1,
ENPP1, SIK3, MAFF, EDNRB, IFRD1, GADD45A, SERPINH1, HES1, CITED2, CTH, CRY1, GADD45B, ZNF473, RNF38, KLF6, SPINK1, C21orf91, MCL1, RGS1, IGL, DYRK3, IL6, SEC24A, GNAI1, LOC388796,
JMJD6, IER5, CDKN1A, TUBB2A, PPM1D, BAMBI, JUNB, NEDD4L, NFIL3, EGR1, PLAGL1, H2BC8, CHORDC1, SLC2A3, PLK2, TENT5A, ARID4B, DDIT3, GFPT1, DNAJB9, STAM, BAG3, JUN, NR4A2, IL11,
MCOLN1, GNAS, OSER1, GPC3, MAP1LC3B, DUSP1, TIMP3, YRDC, BMP2, DNAJB4, RND1, HSPA6, CADM1, RGS5, COL1A1, ZNF274, SPTLC2, FOS, ZNF165, CRYAB, AFF4, TAGLN

Down-regulated or lower (102):
- YWHAE (tyrosine 3-monooxygenase/tryptophan 5-monooxygenase activation protein epsilon)
- TNNT1 (troponin T1, slow skeletal type)
- SCARB2 (scavenger receptor class B member 2)
- RNASE4 (ribonuclease A family member 4)
- SLC4A4 (solute carrier family 4 member 4)
- NQO1 (NAD(P)H quinone dehydrogenase 1)
- SUCLG2 (succinate-CoA ligase GDP-forming subunit beta)
- ST6GAL1 (ST6 beta-galactoside alpha-2,6-sialyltransferase 1)
- NRIP1 (nuclear receptor interacting protein 1)
- DUSP4 (dual specificity phosphatase 4)
- LAMA3 (laminin subunit alpha 3)
- CX3CL1 (C-X3-C motif chemokine ligand 1)
- ANXA4 (annexin A4)
- DPYD (dihydropyrimidine dehydrogenase)
- KRT19 (keratin 19)
- CCNA2 (cyclin A2)
- ACSL3 (acyl-CoA synthetase long chain family member 3)
- PLS1 (plastin 1)
- PRKCA (protein kinase C alpha)
- PDXK (pyridoxal kinase)
- CBR4 (carbonyl reductase 4)
- NADK (NAD kinase)
- C1RL (complement C1r subcomponent like)
- ABHD2 (abhydrolase domain containing 2, acylglycerol lipase)
- TM4SF1 (transmembrane 4 L six family member 1)
- ADD3 (adducin 3)
- TUBA1A (tubulin alpha 1a)
- CP (ceruloplasmin)
- MRTFB (myocardin related transcription factor B)
- SCD (stearoyl-CoA desaturase)
- PTGIS (prostaglandin I2 synthase)
- ESR1 (estrogen receptor 1)
- NRP1 (neuropilin 1)
- STEAP1 (STEAP family member 1)
- SORL1 (sortilin related receptor 1)
- MTERF3 (mitochondrial transcription termination factor 3)
- TOP2A (DNA topoisomerase II alpha)
- SORD (sorbitol dehydrogenase)
- RAC2 (Rac family small GTPase 2)
- DMXL2 (Dmx like 2)
- LYPLA1 (lysophospholipase 1)
- CAPG (capping actin protein, gelsolin like)
- TMEM14A (transmembrane protein 14A)
- ANPEP (alanyl aminopeptidase, membrane)
- FBXO9 (F-box protein 9)
- SEPTIN10 (septin 10)
- ALCAM (activated leukocyte cell adhesion molecule)
- GABRP (gamma-aminobutyric acid type A receptor subunit pi)
- DSG2 (desmoglein 2)
- ANXA1 (annexin A1)
- NFIB (nuclear factor I B)
- PSRC1 (proline and serine rich coiled-coil 1)
- PON2 (paraoxonase 2)
- WWTR1 (WW domain containing transcription regulator 1)
- MMP7 (matrix metallopeptidase 7)
- ARHGAP29 (Rho GTPase activating protein 29)
- TASOR (transcription activation suppressor)
- CA12 (carbonic anhydrase 12)
- MYO5C (myosin VC)
- NT5E (5'-nucleotidase ecto)
- CAMK2N1 (calcium/calmodulin dependent protein kinase II inhibitor 1)
- ZBED5 (zinc finger BED-type containing 5)
- EIF5A (eukaryotic translation initiation factor 5A)
- FAM3C (FAM3 metabolism regulating signaling molecule C)
- KLHL9 (kelch like family member 9)
- LGALS1 (galectin 1)
- SEL1L3 (SEL1L family member 3)
- S100A4 (S100 calcium binding protein A4)
- NETO2 (neuropilin and tolloid like 2)
- COMMD8 (COMM domain containing 8)
- CRYM (crystallin mu)
- HNMT (histamine N-methyltransferase)
- CPD (carboxypeptidase D)
- KCNMA1 (potassium calcium-activated channel subfamily M alpha 1)
- CYFIP1 (cytoplasmic FMR1 interacting protein 1)
- EREG (epiregulin)
- CRIP2 (cysteine rich protein 2)
- PBX1 (PBX homeobox 1)
- NAV2 (neuron navigator 2)
- ID4 (inhibitor of DNA binding 4)
- PFN2 (profilin 2)
- ETV1 (ETS variant transcription factor 1)
- LRIG1 (leucine rich repeats and immunoglobulin like domains 1)
- HMGA2 (high mobility group AT-hook 2)
- MLPH (melanophilin)
- FOXG1 (forkhead box G1)
- MYOF (myoferlin)
- NR2F6 (nuclear receptor subfamily 2 group F member 6)
- ANKRD36B (ankyrin repeat domain 36B)
- ALDH3A2 (aldehyde dehydrogenase 3 family member A2)
- SLC15A2 (solute carrier family 15 member 2)
- CRYBG1 (crystallin beta-gamma domain containing 1)
- CHST2 (carbohydrate sulfotransferase 2)
- CTSB (cathepsin B)
- MYBL1 (MYB proto-oncogene like 1)
- MSMB (microseminoprotein beta)
- MUC16 (mucin 16, cell surface associated)
- E2F5 (E2F transcription factor 5)
- CSTA (cystatin A)
- CHI3L1 (chitinase 3 like 1)
- SLC35E2B (solute carrier family 35 member E2B)
- TIA1 (TIA1 cytotoxic granule associated RNA binding protein)
